GSE182680,GSE182683 5 V 11 DEXAMETHASONE HUMAN
Homo sapiens, Enrichr library RummaGEO DrugPerturbations 2025

Study: GSE182680, GSE182683
Set type: genes differentially expressed after treatment with a drug or compound
Resource: https://rummageo.com/

Up-regulated or higher (1732):
ACSL5, PDLIM5, PSD4, SLFN5, DDX46, QDPR, OSBPL11, AGO1, TNK2, LARP4B, BCL11B, CASKIN2, ARPC5, SAFB, CPSF1, STK24, IRAK4, LIMD1, TEPSIN, GIMAP1-GIMAP5, PRRC2A, DROSHA, STXBP2, CCDC102A, TRAK2,
NLGN4Y, SLC4A8, QRICH2, ALS2, MYO1E, LONRF2, FAM90A11, CNOT6, P2RX4, ZMYM4, ZFC3H1, RDH13, PARP11, COMMD7, MAP3K3, ZBTB7C, SMIM44, POLR1A, SEPTIN1, RGS14, ZFAND3, FHOD1, CDC25B, KDM1B, DENND5A,
ZNF329, IL18R1, ZNF677, UNC13D, ZC3H4, GGA3, HCLS1, GABRB3, TMEM201, E2F3, SH2B1, HADH, PLEKHG2, TGOLN2, PLPBP, USP48, CLSTN1, ARMH1, NSD1, GBP1, ATXN2L, MEGF9, PPP2R2D, VASH2, ZC3H3,
RALB, CCRL2, SMC1A, REC8, SNRPA1, CRTAP, TAGAP, DLG5, PIK3R1, CACNB3, IFT54, MAP4, MEAK7, MPHOSPH6, NUP107, HELZ, PARP9, RECK, PTPN23, E2F7, CDK2AP1, PSTPIP1, PARP12, ZNF827, ZNF395,
PRKAR1A, SMAD6, MYO9B, DENR, LZTS1, CERS6, PA2G4, MYO1B, PARP14, SMG6, ITGA1, WDR1, LPCAT1, P2RY10, ARRB1, RCAN3, SORL1, ACTR2, PFKFB3, SLC22A23, PRP4K, RGS3, PRKDC, RALA, TRAPPC9,
SYPL1, ATP11A, SFMBT2, USB1, AFF2, KANSL1, MBOAT2, RNF168, CIBAR1, SOCS2, TIAL1, ZNF234, SF1, LDHA, FAM135A, SESN1, HNRNPA3, SLC38A7, P2RX5, SMOX, ARID1B, DCAF1, TBC1D20, ATP6V0C, ATIC,
ATP10D, RASSF4, CTSB, FBXO41, RAB29, GXYLT1, TMEM184C, RGL4, SLC38A12, RFX1, PRR14, LMO2, BCL9L, ENO2, PIGX, WNK4, SUOX, SEMA4F, SPIDR, GLTP, GIT2, RAB27A, RBM25, MAT2A, ATN1,
ANKRD13D, ADAMTS1, KAT6B, PIK3R5, LPAR5, ZNF326, KIAA1549, COPS7B, GALNT6, SUFU, ZNF266, ATP5PF, RHOH, GCSAM, DOP1B, SMCR8, GIMAP2, DYNC1H1, MAST3, SRSF4, GNPTAB, MLXIP, IGFBP6, IFIH1, CD96,
SLCO3A1, ABR, DDHD2, TMEM106C, PSMA8, GBP4, LUZP1, CEP55, LPGAT1, FLT4, SLC2A13, PTPN7, RNF213, NFX1, STAC3, ANGPT1, FEM1C, WASHC2C, HECTD4, SMG7, ERP27, PPP4R3B, ZNF721, NBPF19, HIPK1,
ADNP, PCYT1B, EIF3A, UBP1, SMURF2, PABPC1, EEPD1, CCDC85C, HLA-E, NIPAL3, TP53INP1, GINS4, POLR3A, TEP1, CTDSP2, DEF6, AMPD3, MAN2B2, PLPP6, NCOA5, NCKAP1L, CHRAC1, POLH, MAVS, CHAMP1,
ATXN2, ZC3H13, ESYT1, EPS15, RNASE12, SCGB1D1, CD2, CTSA, GIT1, POGLUT3, LASP1, DTX3L, KLHL3, CASP2, NEK9, EDC3, DYNC2I1, ZNF664, EP400, PNN, HGSNAT, GRK3, FGL2, CCNK, WWC3,
ZMAT3, ATP10A, SLC18B1, OSTF1, PKIA, DPF3, TLK1, ZSWIM8, OAS2, CKAP2L, FBRSL1, KCNJ11, NMRAL1, DDX23, FERMT3, S1PR3, PRSS21, STIM1, LOC102724971, GRIPAP1, MIDN, ALPK1, EHD2, HEG1, SRP68,
ADAM22, STX2, HOXB4, GLDC, IDS, NOM1, ZNF318, PRKCD, CD6, LPIN1, PCYT2, TJAP1, CTBP1, NDST2, PPP1R12A, ATAT1, SLC25A44, AKNA, FAM91A1, YKT6, SPCS2, APOBEC3D, MGAT5, TCF7L2, HOXB3,
SLC35E2B, ZNF555, GJD3, PM20D2, TRAF3IP3, NAB2, AACS, DIP2B, PCBP1, IPCEF1, SPOCD1, ARAP1, NBEAL2, TMC8, ERICH1, IRF1, SLC12A6, PHF21A, UBXN7, BRPF3, SCARB1, IKBKB, CISH, MLF2, POTEF,
VAMP1, POLR2J3, TP53INP2, GTF2I, FCHSD2, PACSIN1, NFATC2IP, FOXRED2, BLVRA, WASHC5, TCEANC2, GSDMB, KIFC2, MLEC, UBE4B, MAX, TMEM229B, DOCK9, NCAPG2, REEP4, KIAA0232, BOD1L1, KMT2E, MEF2D, TMEM131,
STAT4, POLR2E, PHACTR3, PRPSAP1, ITGA6, PHACTR4, CDK11A, SLC31A1, DENND4B, RPTOR, KMT2D, NAPEPLD, SYNJ2BP, FHIT, CES3, METTL2A, WDR26, PPP1R18, PLGLB1, GNGT2, SP140L, CORO1C, IPO8, SEPTIN8, DOCK5,
GAB3, CAMKK2, RAB21, SLC44A2, NUP210, SEMA4A, CREB3L2, HACD4, GIMAP8, LMTK2, ILF3, FCMR, ZACN, ZNF587, NEXN, RASGRP1, TAB3, ATP6V0A2, HNRNPU, THADA, DDX60, TRERF1, AGER, RAPGEF1, FN3K,
FBN1, SVIP, PROSER3, GPR157, GABRA5, CASP1, EHBP1L1, NXPE3, ITGB1BP1, CLTCL1, CASP10, GTSE1, DEGS1, VPS26A, ANKFN1, PPTC7, PCBP2, KCTD10, PRR13, ARMC7, SIRT7, NRXN2, HNRNPD, UBALD2, FASN,
PHF19, UBA7, CNNM3, ARF6, SFT2D2, PRKCSH, CFAP251, DUSP3, TNRC6A, SEC16A, PLIN2, PTK2B, TRIM56, RRM2B, EPSTI1, RHOBTB1, BRI3BP, BICDL1, ARHGAP1, SOCS6, ZNF136, RNFT2, CENPO, TET3, MMD,
TATDN2, SEC14L1, SLC25A23, RAB43, PMP22, ZHX1, CARD11, ODF2, ADD1, HNRNPH3, CPSF7, KDM6B, MDK, TPST2, ST3GAL5, PAWR, TAF1, SH2B3, DNASE1, ATP2A2, PIP4K2B, SEC24C, TAOK3, PEX5L, TAF3,
KLC3, WNK1, PXDN, TUSC3, PBX2, APOBEC3F, KPNB1, PDE4DIP, ATF7, FTH1, IQCE, EPB41L2, CMPK2, AHDC1, MBD4, TRPV1, MAP2K3, GBP5, USP4, BICRA, SLAMF6, FBXO9, STING1, SH3BP2, XBP1,
TFEB, LTB, NLGN2, CSTF3, POC1B, SLFN12, LMBR1, GPT2, PLCL2, RIPK1, SMARCD1, ZNF761, KHSRP, ZFP82, MBTPS1, IL4R, HYCC2, ANXA4, TUG1, CDCA3, GATAD2B, DPP9, ASB9, FUS, STAT6,
NHERF1, DPYD, GNB2, CTR9, SLC25A20, SWAP70, HSH2D, PIK3R6, EPAS1, NCAPD2, ITPR3, MTHFD1, KIF3C, RETREG1, HNRNPA2B1, VPS29, IL12RB1, CASP8, ANKFY1, RNLS, ASIC1, GNPNAT1, SSBP3, SCART1, STAMBPL1,
LRRFIP1, MRPS6, OSBPL5, STK38L, LIN28B, AKAP17A, NCOA2, BRCA1, GSK3B, PPT1, TIRAP, SEC31A, CCAR1, CLSTN3, AHCYL2, MEF2A, RNF130, SLC25A2, FBRS, DNAH10, IKBKG, NFILZ, CHST11, RBM17, MAN1A1,
STARD5, HDAC7, PRRC2B, ZMIZ1, RBBP6, FBXL18, AVIL, POLR2A, CD69, DEMA1, HMGN3, MED14, PIK3C2B, COPS6, STAT5A, MCM6, ARHGEF6, DFFA, OPTN, TAF4, PHYKPL, KMT2A, NISCH, TNRC6C, PAG1,
ICA1L, TRANK1, KIF1B, ANP32B, GNAQ, CDH4, C2CD5, SLC35E1, SCAF1, NFATC1, TFDP1, TMEM154, ABL1, NEMP1, TRAPPC1, BCORL1, CLIP1, SERINC5, CLEC12A, UBR5, KDM2A, NPRL3, SSH3, TFCP2, SETD5,
UBE3B, TANK, SLAMF1, XYLB, NRDC, ENTREP3, CREBBP, SMAGP, ARID1A, ZNF615, SSH1, WIZ, KAT6A, ACTMAP, AMH, SKAP1, UCP2, RHOF, MFSD6, PSMD12, ETS2, RAD9A, EWSR1, ARID3B, ATXN7L3B,
ELOVL6, WBP2, NUGGC, ZNHIT6, ATP8A2, RGPD1, ARHGAP17, SFI1, KCTD7, MRC2, ZNF740, NCOA6, TYMS, SOAT2, PLAGL2, MAPKAPK3, SH2D3C, TERF2, BCAT1, STX16, MDC1, KIAA0930, MTHFR, NPIPB15, PEX26,
UTP4, MFHAS1, POU2F2, FAM120A, RAD52, RSAD2, FABP5, SH3BGRL3, RGS10, AEBP1, NLGN3, BAZ2A, TRPM2, MSN, HMGN5, CCDC136, SCN9A, GAB2, PTPN3, CMIP, PCBP4, BAHCC1, USP20, LSAMP, ALAD,
ZC3H7A, USP7, SUSD6, RAB7A, CD244, YPEL3, HILPDA, DDX55, CYP4V2, EEIG1, FTSJ3, GIGYF1, TRAPPC14, GINS1, HEMK1, MIDEAS, CRYZL1, TMEM248, RPRD2, ARL16, ADCY7, IFNAR1, EXOC7, USP36, SEC24D,
KAT2A, DDX42, R3HDM1, TRIM41, SLC45A4, NFYA, ZBTB7A, TTF2, TMEM63A, RBL1, COASY, DDX5, RECQL, ARHGEF1, LPIN2, PTGER4, SEC63, KCTD9, INPP5D, PRR12, RFC5, VPS37B, ANAPC7, CTSH, NCBP3,
IFNAR2, PEBP1, DDX60L, UBE2K, XRRA1, ZZEF1, MAP4K4, WASF2, ETS1, CHORDC1, PGRMC2, C3orf18, PTGES3, MBTPS2, IL27RA, GCH1, SLC35B4, APOBEC3C, CELSR3, L2HGDH, DPAGT1, RBM19, KIF18B, ESPL1, DNAJB6,
ARPC5L, DHX33, SMARCC2, DAND5, GDI1, KLHL42, TRIM52, FER, IL17RA, NECAB3, KDM2B, POLDIP3, ZNF704, MLLT1, HID1, TCF7, VSIR, PRPF19, ELF4, RNF24, TPM3, HUWE1, SMYD4, AGO2, TRMU,
SSH2, NUP160, FOXM1, ADGRA2, RNF44, CBFA2T2, NDFIP2, CYP4F2, TRIM5, SCD5, SYNJ1, ITSN2, ITGAE, MICAL1, LAX1, RIN3, WDR82, TOR3A, ZFHX3, SLC25A24, GAL3ST4, TTYH3, SYT1, PCSK7, MDFIC,
SPTBN2, NAIP, MARF1, TAF7, RBM15, NAA40, PITPNA, NCOR2, CHST12, TSLIG3A, PRUNE2, IQSEC1, SCN8A, SIK3, NPEPPS, SGCB, GPR153, DCAF5, CTDNEP1, NCOA1, DHDDS, CD84, PUM2, TOX, MYOM2,
BIN2, HMGCS1, PRKAB1, COL7A1, SPRY1, ICOS, HNRNPUL2, SHC1, AP3M1, TLE3, NDRG1, DNPEP, DCHS1, PARP10, GDAP1, ETV3, TSPAN14, CD58, DSCAM, MTCL2, PREX1, PLPP5, VPS35L, NUP85, TROAP,
CAMTA2, ZNF84, TP53I11, PPP1R3E, ZNF814, LCOR, RALGPS1, SF3A1, NSD3, FKBP1A, TBC1D4, SLC9A1, ZDHHC5, PLCG1, TOP1, VAV3, ANTXR1, TRAFD1, PRR33, TFRC, ADCY8, PRPF38B, NFATC2, FAM193A, SCN7A,
TERF1, P2RX7, CFH, DCAF15, SON, RBM33, SORT1, MPZ, ANKHD1-EIF4EBP3, DNMT3A, RASA3, UNC119B, XPNPEP2, STAT5B, SRSF6, CXXC5, RUNDC1, PACS1, FRYL, C9orf78, GIMAP1, IL32, HCFC1, DNAJA1, MAP2K6,
CYBC1, ELOVL5, FAM78A, TCF19, RBMS1, KMT5A, NRROS, EPN2, APLN, CPNE2, RANBP10, NRM, MPHOSPH8, STK4, CEMIP2, VNN2, C3orf62, TESC, PPP3CA, FHIP2B, SAP30BP, BPTF, SCAMP4, CUL4A, DHRS3,
YWHAZ, DPP4, NMI, POLE, POGZ, ADIPOR2, SLFN13, CD79B, ORMDL3, ASXL2, CARMIL2, CHMP4B, ACSL6, SIX3, COTL1, PIAS3, CSGALNACT2, JAKMIP2, RPS6KA3, TBC1D25, SRCAP, SLA2, TESPA1, ITM2A, TIMELESS,
SEC22B, SDK2, WIPF2, RPS16, ACACB, KCTD11, PSMC5, TRAF3, APOBR, IQGAP2, SEMA4D, PUS1, SNX1, CDON, MYO5A, ZNF212, PLEC, STOM, ZNF316, VPS13D, CD48, DENND1C, RHPN1, PRCC, KCNA3,
TBC1D22B, SPMIP4, HSP90AA1, RASSF3, CELF2, WASHC2A, CEP135, TCIRG1, HIF1AN, TOGARAM2, LDB2, ARHGAP30, INPP4B, NUP214, NT5C2, P4HB, TAPBP, PDS5A, TMEM94, CELSR2, BRD4, GATA3, RNF34, LGALS8, APOL1,
DDX39A, FOXJ2, EXOC6B, INTS2, EPB41L4A, CSTB, MKI67, UTP20, FKBP5, ZNF215, NPIPB4, RUNX3, CASTOR2, PYHIN1, TAF6, GRB2, RNF10, ZCCHC14, CYTH1, TONSL, PTPRA, RRM2, TEX261, ZKSCAN8, HNRNPAB,
SOCS1, CEP104, MYADM, SLC20A2, PAX9, CD3E, APEX1, SLC8B1, FMNL1, LPAR1, STAT2, GPR161, SYNE3, TMEM132D, MYO18B, RAP1GAP, SEC23IP, VANGL1, S1PR1, CCDC124, SRSF9, CLEC2D, HOMER2, C16orf54, FAM217B,
LSP1, AEBP2, TCHP, DNAH1, PLEKHG4, CADPS2, STARD9, U2AF2, ACAD10, STRIP2, SETD1A, IQGAP3, PILRB, CDK2AP2, USP14, TARDBP, ANKH, CAB39, UBAP2L, MAN2A2, SIPA1L1, SRGAP2C, JAKMIP1, PRDM2, PRKCE,
TCAF1, DOCK8, MYT1L, PLCXD1, PROSER1, FOXB1, ZNF319, ARHGEF3, TSKS, VEGFB, SQOR, PKN2, CAPZB, PAXIP1, DNMT3B, DUSP6, HEMGN, AP2B1, RIPOR1, AGO4, PRTFDC1, GDPD5, MOV10, TRRAP, ANAPC5,
ATP8B2, TNPO2, CD63, RNASE1, PDPR, CEP41, SLC4A4, CCDC88C, CTSD, UBE2R2, PAQR6, PDE7A, PABPC1L, ACIN1, LRRC8C, NSRP1, KIAA0040, TELO2, FBXW8, YLPM1, ANKRD44, ZC3HAV1, SMAP2, ARF3, ACAD11,
MROH6, PPIL2, EOMES, TEX2, SBK1, KLHL6, TSPAN7, AMOT, CD28, OXR1, ATF7IP2, EEF1AKMT3, GTF2A1, HIPK2, MAML1, GNE, GRK5, SMNDC1, SP100, ZNF507, JMJD6, KLF10, EFCAB14, BEND4, RRAGC,
NCR3LG1, PROCA1, LGALS1, CLCN3, INTS6L, EIF4EBP2, EIF5B, MARCHF9, KRI1, TMEM164, PPFIBP1, KPNA1, AKAP1, UBQLN2, CNN2, SEC31B, CYFIP2, ATP6V1C1, HEXIM1, CBX5, GPRIN3, NFKB1, ASAP1, PPP1R9B, COX19,
TRIM14, ZNF706, SPPL3, ACSS1, PRKAR2B, HHIP, ANKRD52, PRKCB, TNRC18, PRRC2C, ERN1, DDX51, FN3KRP, PHF8, HELB, DDAH2, AZIN2, LAIR1, ADAM19, SETD1B, SIRAL2, SOX12, USP25, PPARD, TNFSF8,
RDH5, CHAF1B, UTRN, VGLL4, PRKCA, MAST4, MAP2K7, PSME4, CASP6, INSR, BRD3, RNF144A, ZFP36L2, ENTPD4, SIDT1, TUBGCP4, CD248, TRIM38, ATXN1, HNRNPA1, WIPF1, ARID4A, AGL, TACC1, LAPTM5,
TRIB2, BHLHE40, ACD, RAB37, AP4B1, BCL9, MELK, SLC35F3, STAU2, PRKAR1B, UTP3, SUPT6H, ATP2B4, NUMB, STRADA, NIPBL, RIPOR2, SLC6A4, FMNL2, ZWINT, ZSWIM9, MBOAT7, ENPEP, GDF11, TESK1,
FLCN, PTGES2, STN1, NAGK, PNMA2, ZDHHC18, YWHAB, SLFN12L, LETMD1, ARMH3, NLRC5, LPAR6, SIRPG, AKAP13, CDH23, KIF3B, NFIX, USP44, JRK, EZH2, CCDC92, RASAL3, TBCD, CBL, TAGLN2,
RBMS2, MAPK9, VAMP8, GNG5, RGPD2, DCTN5, TTLL3, PPP1R16B, SNX19, DBF4B, ZMIZ2, NCAPG, CBFA2T3, ADGRA3, TMBIM1, ABLIM1, CUX1, IQGAP1, CERT1, CSNK1D, SH3BP1, KMT2C, ANO8, MCM4, ZNF276,
TRIM25, NUCB1, EML3, ACSS2, UNK, ZNF142, APAF1, TYK2, SART3, FCGBP, ZBED3, FLT1, KCNAB2, SHISA2, CD52, TNKS2, PAPOLA, GNG2, BAG3, UBXN4, SRRT, RAP1B, LUC7L2, VIPR2, GLIPR2,
SRRM2, FAM120B, DDI2, HIVEP3, JAK2, LARP1, SRGAP2, SIK2, SLC25A30, CCAR2, ADA2, CEP19, CDC42SE2, SYNGAP1, EXOG, PITPNM2, CPT1A, NAA60, ZNF862, WSB2, FMNL3, RECQL5, CMTM3, CCDC86, SH3PXD2A,
GGH, RHOU, DDX11, SETD2, KMT2B, LIX1L, BICD1, YJEFN3, IKZF4, MON1B, CLCN5, CDCA7, LRCH4, IL2RB, NPIPB2, PLAGL1, VAMP2, SRY, TGFB1, HACE1, MRTFB, NEK6, TC2N, MYBL1, TAL1,
PITPNB, CCDC120, USP15, LRP12, HOOK3, JPH1, NPLOC4, PRKCH, PHC1, NLRC3, CSRNP2, TMEM64, GPR68, ACAA1, ZFP64, BMAL2, DGKA, BRD9, CNOT3, VPS33A, DCAF7, BMPR2, NDST3, INPPL1, RALGAPB,
STK39, MBNL1, CTDSPL, TAOK2, NUDT4, ZCCHC3, SCD, FOXK2, C8orf33, KLF6, SCAF11, WWP1, ADI1, RUNX1, SYNE1, PLEKHM1, WDR91, RAB15, EFR3A, TNNT3, APOBEC3G, USP49, TSPAN13, RIGI, ARHGAP9,
SCAF4, CDK2, ARHGDIA, ZNF347, PLXNA3, TBC1D1, BCL2, DNMT1, RPS6KB1, RPIA, STK10, SNAP29, ZNF718, GPN2, ZC3H18, TSEN54, SORBS3, ANKRD13A, EIF2AK2, UPF3B, AAK1, EIF1, PABIR2, RNF145, FZD6,
MTURN, MLLT6, SIPA1L3, PATL1, PCYOX1, SAP30L, GNA12, TSPAN5, ANKEF1, ZDHHC2, ANKRD11, LSM10, ANKRD33B, SV2A, ARID2, KDM3A, ADGRG1, KLHL5, SYNJ2, RUBCN, MSI2, PIGG, UBASH3B, UFD1, PRKAR2A,
GGT7, TAF15, GIMAP6, PHF20L1, PPP1R21, FAM168A, MED28, FCF1, SEC61A2, PI4KA, RFX7, ORAI2, APBA2, USP9Y, JAK3, ST3GAL1, ETV6, VPS13B, TMEM127, SLC37A1, CCDC88B, HMGB3, FAM120AOS, ZNF175, PECAM1,
MYO1G, EIF2B1, ZNF37A, DVL3, PRPF8, CSPP1, ARHGAP27, TMC6, SLC35C1, CHMP7, SYNRG, TMBIM6, TRA2A, MAP3K12, ARL4C, RAB5B, GNB1, RASSF2, KLLN, AFF1, CEP95, DYNLL2, PLEKHB2, PITPNC1, MGRN1,
PXK, HNRNPM, TRIM66, MRPL12, MPRIP, FADS2, TRIM22, POM121, AGAP2, RAB4A, SLC23A1, FANCA, TAF5L, ZSCAN18, PPP2R2A, SPNS1, SLC26A6, PRKD2, PDE1B, WDR19, POM121C, MRNIP, ULK1, SLC50A1, B4GALT1,
CD8A, ACSL1, ST6GAL1, UBE2V2, CPNE3, SF3B4, SLC25A14, MEN1, CSAD, SYCP2, LONP1, TSPYL5, SEPTIN2, PALM2AKAP2, RNF138, RPLP1, FBXW2, MBD6, RRAS2, PRPF38A, RAVER1, NEIL2, BCAP31, RNF157, UBE2I,
ZNF384, CCDC97, VSIG10, TFAP2C, U2AF1, BTN3A3, HACD1, MARK2, DENND10, GUCY1A1, SNRNP200, DIAPH1, PGGHG, HPCAL1, MAP3K9, SLC2A3, DRAXIN, AFF3, SMIM24, CNDP2, RAP1A, EXTL3, ZNF280B, ABRACL, NXF1,
CLPTM1, GOLGA3, NRAS, ZFTA, PLEKHA2, ABCC4, TRAF5, FGD5, SRRM1, GOLGA7, NBPF11, ZDHHC8, RDH10, PABPN1, TSPOAP1, ANKLE2, HECTD3, CD99, CDK5RAP3, REEP5, RAB11FIP1, ORAI1, TACC3, XRCC2, ZKSCAN1,
CHFR, AREL1, RCBTB2, EFHD2, UBXN2B, UBR4, RINT1, LLPH, SNX8, BATF, LENG8, INIP, TNFSF10, ZDHHC6, PSME3, GCN1, PTPN11, TPM4, SPRYD3, CHERP, TREML2, PRR11, FAM219A, CLDN15, TMED5,
LCP2, MED10, PCNT, SMARCE1, ATP1A4, LITAF, AS3MT, ZRANB2, TICRR, TXNIP, ACVR1B, ARL17B, ZNF445, FOXP4, HSPA5, OAS3, ATP2A3, GPATCH8, ZNF335, GLIPR1, EIF2AK1, FBXO44, PLAUR, RAD54L, CDK11B,
MYD88, C20orf96, MAP1LC3B, CIZ1, SP2, EIF2AK4, GSPT1

Down-regulated or lower (1126):
SP4 BMF ZNRF2 NAE1 TANC1 YIPF6 SLAIN1 H2BC14 PALS2 HMCN1 DNAJA4 CDKN1B EPHX2 NOTCH3 FNDC10 ZNF155 MRPL13 RASEF SKA3 BRSK1 RESF1 BNIP2 TMED3 CEP170 MRPS22
SCLT1 QTGAL DLEU7 UNC13B PLCB1 IMPDH2 RPL36A VPS8 TOPORS IMPA2 SASS6 TBX20 EPS8 RPS25 VAPA CACNA1H SMIM26 IGBP1 SESTD1 COX7C CEP128 ADAMTS3 GAS2 CCNA2 H2AC4
FAM234B HSP90AB1 KNL1 RPL5 ABHD17B NBPF26 NBAS PIH1D1 NUP58 DNM1 DDTL RSL24D1 GNAZ CCNDBP1 PAIP1 SLC7A11 PCMTD2 SLC6A20 IRAG2 WNK2 ARHGEF11 NCKAP1 ACTR1B KBTBD11 NECTIN1
SP5 JMY PTPRU BCKDHA CPAP KIAA1586 COL9A3 KIF18A ALMS1 YDJC P3H3 ZNF644 SUSD4 B3GALT6 DAAM2 ST8SIA4 HMGB1 WASF3 PELI1 RORC SMAD4 STXBP5L TMEM256 BROX MMADHC
PTPRM FA2H FAM162A VPS51 MUC3B H2BC9 ICAM3 PPP2R3B RPL3 ZAP70 NDUFS4 YPEL4 RPS18 ATF5 EXOC4 NUDT12 TOX2 HIGD1A H2BC5 RPS23 CHD1 CCNC PNRC1 UCKL1 ATRN
H1-0 MEX3C RPS11 KLC4 AIG1 WDR54 MRPS30 RMP24 MND1 ZNF358 PRKAA2 RBFOX2 CTNNB1 FIGNL1 DIS3 H2BC3 MRPS26 AQR BAIAP2 ZSWIM6 PCCA SAMD13 H2AC25 TDRD3 KIF15
RNF181 POLD1 GOLIM4 USP21 RPS10 RPS27 PRNP FOCAD FSCN1 PPP2R5C SLC8A1 CCPG1 EIF3F RDX SALL3 DUSP10 SRPK2 TIMM17B KCNG3 CDC40 H2BC26 TMEM97 GOLGA6L25 PCNX1 PYCR1
CA9 SOX4 RPS17 RPP25 TCEAL9 PTPRS SKIC3 RPL23 ABLIM2 ADORA2A H4C15 RCCD1 CCDC7 JMJD1C GNL3 PMAIP1 SELENOT SARS1 ATP6V1A GALNT12 CD151 CMTR2 ADAMTS17 PAFAH1B3 TRIM47
NPTX1 SIGLEC10 PHKA1 ANKS6 RPL13A ATF7IP CSKMT BUB1 GMPR2 SLC66A2 RBM15 MED12 RPL19 CSNK1G3 RPL10A EIF3D MRPS27 VRK1 RASGRP4 DYM NRIP1 PDGFA KCNB1 DRC11 ZNF697
REXO5 JUN KIF2C HES4 H2BC12 ACSL4 EEF1AKMT4 GTF2B MGAT4A ZNF562 CD8B TPST1 EIF4A1 TMCO4 EDEM3 PPP1R3F CHAC1 CLDN1 WDR74 MOAP1 MUTYH LEF1 ETV5 ADPRM HELZ2
CDC42BPA TOGARAM1 LONRF3 KAT8 IARS1 RPL31 HOMER1 TBC1D16 LMO4 SNX20 ARHGEF5 LNPK BCLAF1 MAGED2 CCR9 ABCA1 PHF3 TTK HBS1L PWP2 RBBP8 ZSCAN16 KDM5B FXYD2 FAM53C
MIMS2 RIMKLA JMJD4 C1orf21 NGRN H2AC11 TNIK RSRC1 H1-3 ENOX1 HLTF MLLT11 MYB EID1 HBP1 RLIM IMPDH1 HSBP1 MCCC2 ABCE1 SLC39A10 KLHL11 UBE2J1 CRB1 FAM107B
TRAPPC10 EIF3M SNX13 RPS19 PLPP1 VPS37D B4GALNT1 CSNK1A1 CREBRF CORO1B ATP5F1E H1-4 BCL2L1 PLD5 HSD17B4 GDI2 KLHL15 ITFG1 TMEM131L RIOX2 DCPH1 ZNF277 COL6A1 LYST MUC2
MXI1 RPL15 TES RPL29 HNRNPC CD3D RFTN1 SMARCA1 IGF2BP3 TIMP1 TMEM231 SLC12A7 MGA UBE2E2 TMEM71 REXO2 TNFRSF21 POLGARF PUDP ARHGAP12 HLA-A ZNF148 CRHR1 RICTOR AXIN2
BCL11B CRYBG1 MEX3B TMEM161A SNAP47 FLNB KANSL1L PAXX CBR1 ABCA5 FASTKD4 KIAA1671 MX2 MFAP4 FBXL3 OGN UBL7 PSPC1 SPATC1L TLE4 IPO5 NAA38 ERAP1 METTL26 FRMD4B
CREB3L4 WDR43 H2AC7 TLE1 KANK2 SERPINH1 ABHD14B UBE2Q2 CUL5 SLC39A6 RRP1B H2BC15 SRD5A3 ENHO IGLL1 JAG1 RUVBL2 SLC38A5 UBXN10 B3GALT4 BTG2 ABTB3 EXOSC5 CEP57 CALB2
HDLBP HTATIP2 MRPL55 PSMA4 SNX5 H2AC6 RAB3D SIAH1 PCGF5 H2BC13 CD1E IRGQ CD1D N4BP2L2 CD72 ZNF184 LIN7C TRIM44 SMAD5 RPS12 CHRNA3 PANK3 CD1B RPL27A BTF3L4
NEDD1 COMMD10 H2AC19 LZTFL1 PCDH10 OMA1 BAMBI RPL26 ESD NLGN4X HEBP2 MIA3 H2AC14 KREMEN1 LTN1 RPS5 FOSB B4GALT5 RPL35A H1-2 EXOSC7 TEKT4 ZEB1 COL18A1 CFTR
DNAJC6 TENT5C PLXND1 EPHB6 DUSP12 ATP11C SMPD3 NECTIN3 COPS2 ZBTB10 GPR160 RPL18A EMB TMED7 TASOR2 VMA21 MZB1 ZNF486 LYRM4 H1-5 H2BC11 CIAO3 ENDOD1 CEBPG NSMF
PTK7 PLD3 SAP30 PER3 MZT2B ANXA1 SMARCA2 MAN2C1 ZNF101 PRDX2 ECT2 CCNJL CEP192 OR10T2 TXNL1 DCTN4 SDHB CALM2 TMEM106B NT5C3A EEF1B2 EML4 ZNF460 CLMN RPL32
ZNF469 TMEM107 MGST3 ARHGAP5 UTP25 CLIC4 IDH3A AP3B2 GTF2H2C U2SURP MAPK6 ID2 AKAP12 GLB1L3 LGMN RAB3GAP1 PTPRF SDHA PTCRA FAM8A1 PHF21B PELI2 FBXO7 NEO1 TRMT61A
RPL14 ARG2 AKR1C3 COX8A UIMC1 EPRS1 ID1 EEF1A1 SSX2IP SPG11 SLC27A2 ABCG1 IRF2BP2 COL5A3 PRELID3B RPLP2 RAP2A RPL21 ZNF627 APBB2 SH3GL3 IFRD1 TRIB3 PDPK1 SARS2
FIRRM EDF1 ELAVL4 KLHDC8B DNAJA2 DNPH1 BARD1 REPS1 PDHB FSTL1 TMEM225B FXYD6-FXYD2 IDH2 CD1C RPS8 UQCRC1 NUP155 RPL37 SNX9 H3-7 APP TUBB4B RPL23A PCLAF NOTCH1
PPA1 KLF15 ZNF821 KCNJ4 RHOB GPRC5C H2BC17 B4GALT2 ARHGEF10 EEF1A2 PCBP3 SIPA1 ACAD8 MRGBP TRPC4AP DNAAF2 RFC3 CD320 UXT DBNDD2 RPL37A QTMAN CDK17 RPS15A ATP6V0A1
HSD17B11 BSDC1 EIF6 HMGA2 GRPEL2 SLCO4A1 CPXM1 GXYLT2 NLE1 GLCE NR1D2 GYG1 HMGA1 TMEM80 TLR5 BCHE ATF4 STK26 TBC1D8 CDKN2C MTSS2 ERBIN CDHR1 AEN SEMA7A
SINHCAF SRSF8 NARS1 MYLIP ALDH3A2 TBL3 NUDT8 CDH20 NAPG PCCB CERCAM NUSAP1 DUSP2 MRPL57 RMND5A DAB2IP TKT FMN1 MYC ALKBH7 KIF16B NKD2 SUB1 THOC7 MTTP
GFI1 UBA3 HSPA13 RSAD1 FGFR1 RPL7A MIS18BP1 PLEKHG1 PLEKHA1 CA8 COQ8A LARS1 PCK2 PXYLP1 RNASEH2B TUBB6 RSL1D1 PTPN2 BAG2 FTL EIF2S2 PRSS2 ZNF678 TMEM54 CENPH
SDC4 CCNH WDR35 YES1 TMEM271 SCAND1 SYP SLC35F2 RPS15 EGLN2 TSHZ3 EFL1 ZEB2 LRP12 MECOM CIAO2B NDUFAF3 NDUFA7 PRSS12 NR3C1 UEVLD DMAC1 NEXMIF AFMID ALDH1B1
ZNF608 BNIP1 ZNF629 SLC44A1 AVL9 CDR2 SLC43A1 TSPAN6 LETM1 AGBL5 NDUFS7 SNX4 C5orf15 FCGRT WDR36 PLCL1 CDC42EP3 ZIC2 RPL35 KYAT3 TCEA2 GRN GALNT18 SLC30A9 RYK
ZNF714 ASS1 RRAGD RAB11A RPRD1A ZBTB22 ANO10 NYNRIN LMAN1 GTF3C5 RAG1 AFG3L2 PIBF1 RO60 DEDD2 SHMT2 CYB5A PSMA6 ZBTB35 NDUFS5 FBXW11 RTTN RPS27A SPEG HECTD1
S100A9 CCNB1IP1 GRB10 GNB1L DDIT3 UBE2E3 RACK1 RPL4 ITGAV SYF2 PLEKHH1 PPM1L LRIG3 CEP97 TRAPPC5 NUDT10 ABCB7 ZNF652 GCHFR MFSD2A IL7R TMIGD2 DHX34 HYDIN AGTPBP1
STRN4 SLCO1A2 PPCS PCDHB11 GBE1 TEX19 CHD7 HDAC4 ARHGEF25 ARL4A SOX5 ZNF853 H3C13 HYAL2 CTNNAL1 RPS2 FEM1B CCZ1B PCSK5 H2BC4 SLC6A6 PRKCZ PSMG2 RAPGEF5 RPL11
IZUMO4 RCAN2 ELF2 KIF5C CHMP1B BUB1B ZNF805 POU3F2 MANEA FCHSD1 ECM1 NAT14 NUP93 PPM1E EPHB2 C12orf57 CEP70 BCL2L13 TP53I13 KATNAL1 THYN1 CD4 ACADVL ST8SIA2 GTF2F2
UBA2 PPP1R2 ADAM9 PMPCB RABGGTB DUSP8 MARCHF7 CRYBG3 CFAP68 BTBD1 BEST3 RPL12 ITPRID2 EEF1G H2AC21 H2AC20 PEX7 PDLIM1 AMOTL1 DBN1 P4HTM COQ9 SERPINB9 ECSIT OIP5
PTCH2 ZNF280D EEF2 BICD2 SEC23A CD2AP KRTAP11-1 MTX3 CNFN KIRREL2 DCAF6 SELL EEF1E1 YIPF2 PDE10A CCNB2 N4BP2L1 UCHL3 HIF1A NDUFB5 RFFL THSD7A GJA3 RARS1 TERT
VAT1 CSNK2A2 ZNF423 PPP1R15A SLPI LOC102724023 CRABP1 ATRNL1 BCAT2 COA3 ISG15 SSBP2 RPL34 TK1 MIB1 SPTLC1 PTAR1 PFKFB4 CAMK4 SMAD2 IFT70A C11orf52 SLC7A3 RBFA PDGFC
NBPF3 NUF2 STS CSTF1 RPS29 CNKSR3 POFUT1 PPP6R3 AGRN IKZF1 ARK2C PFN2 ARFRP1 FOS C1QBP NREP EIF2S3B DEPDC1 EPS8L2 H2AC12 HMGCL KPNA5 SMCHD1 CBY2 MTHFD2
CYP1B1 GALNT1 ELOVL4 CTDSPL2 PFDN4 RPS14 RHOC CDIP1 ANK2 ZMYM2 SEPTIN11 GATD3 TIMP2 ASAP2 LRP5 SNRK ARMC6 RPS4X RORB IKZF2 PNMA6A NUDT11 SALL2 B3GAT1 DPY19L1
BRWD1 MAGEF1 H2BC21 CEP76 GPRIN1 ZNF600 PDHX GARS1 TLCD4 APLF CCDC50 THOC3 PECR EIF2A IKZF3 ATP5F1A CENPVL3 ACSL3 MACROD1 EIF3E ALDH6A1 RPL18 H2BC18 CHST2 TSSC4
RHOBTB3 KLHL24 SCRN1 FAM53B HPDL GPD2 ZMYND8 RNF138 HDIP1 CCNG1 CACHD1 NDUFA13 CDC25C SYAP1 SLC25A11 KDM1A DARS1 CDKN1C TRUB1 ZNF451 LRIF1 GAS7 BACE2 SLC3A2 ZNF273
TXNRD3 STAG2 NCS1 MRPL3 GLCCI1 TADA1 NAPRT MT1F ZNF219 NPM1 RAG2 ATRAID TMEM101 SCARB2 LEPROT RUSC2 HAX1 ELP4 TNFAIP3 PHLPP1 FYRD1 BEX3 SYNGR1 RPS13 TLX1
KNSTRN ANO9 PRPF40A DENND4A ELAPOR2 FNDC3A NDUFV2 EIF4EBP1 GCAT ZCCHC2 SMIM15 ARHGAP15 DIXDC1 SP3 RAD23B DVL1 S100A6 SPAG9 MXD3 NETO2 LRATD2 GALNT15 DNAJC15 SCAMP1 PRPF6
JAML RPS7 NRARP KATNBL1 OPLAH STK32B CCT5 FYB1 BIRC3 CENPU MZT1 PLAG1 RPL36 RBM38 PGAP3 RPS24 BTN3A3 PRC1 PTTG1IP P2RY1 PRDM13 RPL17-C18orf32 SMOX RWDD1 BLTP3B
CLNS1A TFDP2 PPIL4 SNX18 RUBCNL LAPTM4B CD81 KLF3 H3C7 CANX PDE3B HSPA6 EIF4A2 PTPRCAP RNPEP GZF1 TBL1XR1 MPP2 CAMK2D CXCR4 PLCG2 PSMA7 SETD7 CEBPZ USP3
CXCL3 CTTN EVI2A EPB41L5 SH3TC1 EXOSC8 MCTP1 CEP350 NBEAL1 CRYBB2 HSPA1B SLIT3 MAP3K1 YBEY RAVER2 NCOR2 ERGIC3 RBMX2 ARPP21 RPS6 S100A4 IRX1 SPSB3 GPALPP1 COMMD6
TSKU
